BRD-A18328003_GDC-0980_MDAMB231_3_h_3.33_um
Homo sapiens, Harmonizome dataset LINCS L1000 CMAP Signatures of Differentially Expressed Genes for Small Molecules

Set type: small molecule perturbation
Association: gene-small molecule associations by differential expression of gene following small molecule perturbation
Measurement: gene expression by L1000 assay

Increased expression (50):
- TXNIP (thioredoxin interacting protein)
- NMU (neuromedin U)
- CDKN1B (cyclin dependent kinase inhibitor 1B)
- S100A7 (S100 calcium binding protein A7)
- TSC22D1 (TSC22 domain family member 1)
- IGHM (immunoglobulin heavy constant mu)
- SLC35A3 (solute carrier family 35 member A3)
- DMBT1 (deleted in malignant brain tumors 1)
- PITX1 (paired like homeodomain 1)
- SLN (sarcolipin)
- PLS3 (plastin 3)
- SFRP1 (secreted frizzled related protein 1)
- SERPINB1 (serpin family B member 1)
- TFPI (tissue factor pathway inhibitor)
- NUPR1 (nuclear protein 1, transcriptional regulator)
- TPSB2 (tryptase beta 2)
- TGFBR3 (transforming growth factor beta receptor 3)
- XIST (X inactive specific transcript)
- DLK1 (delta like non-canonical Notch ligand 1)
- DDIT4 (DNA damage inducible transcript 4)
- CEMIP (cell migration inducing hyaluronidase 1)
- LYZ (lysozyme)
- IMPA2 (inositol monophosphatase 2)
- 1060P11.3
- ATF3 (activating transcription factor 3)
- DKK1 (dickkopf Wnt signaling pathway inhibitor 1)
- HMGB2 (high mobility group box 2)
- PLPP3 (phospholipid phosphatase 3)
- MT1M (metallothionein 1M)
- MT1G (metallothionein 1G)
- MFAP4 (microfibril associated protein 4)
- PPP1R3C (protein phosphatase 1 regulatory subunit 3C)
- BHLHE40 (basic helix-loop-helix family member e40)
- MT1E (metallothionein 1E)
- MT1F (metallothionein 1F)
- TPSAB1 (tryptase alpha/beta 1)
- EFEMP1 (EGF-like fibulin extracellular matrix protein 1)
- GLUL (glutamate-ammonia ligase)
- TRBC1 (T cell receptor beta constant 1)
- VWF (von Willebrand factor)
- TGIF1 (TGFB induced factor homeobox 1)
- ACTA1 (actin alpha 1, skeletal muscle)
- JADE2 (jade family PHD finger 2)
- TOB1 (transducer of ERBB2, 1)
- NIBAN1 (niban apoptosis regulator 1)
- STC1 (stanniocalcin 1)
- MT1X (metallothionein 1X)
- COQ8A (coenzyme Q8A)
- RALGDS (ral guanine nucleotide dissociation stimulator)
- GATA6 (GATA binding protein 6)

Decreased expression (29):
- RRS1 (regulator of ribosome synthesis 1)
- CP (ceruloplasmin)
- NRG1 (neuregulin 1)
- KDM5D (lysine demethylase 5D)
- GRIA2 (glutamate ionotropic receptor AMPA type subunit 2)
- CHN1 (chimerin 1)
- MNDA (myeloid cell nuclear differentiation antigen)
- GJA1 (gap junction protein alpha 1)
- COL11A1 (collagen type XI alpha 1 chain)
- ANOS1 (anosmin 1)
- RPS4Y1 (ribosomal protein S4 Y-linked 1)
- SPARC (secreted protein acidic and cysteine rich)
- PLP1 (proteolipid protein 1)
- MBP (myelin basic protein)
- NPY1R (neuropeptide Y receptor Y1)
- KRT23 (keratin 23)
- LUM (lumican)
- BIRC2 (baculoviral IAP repeat containing 2)
- SORL1 (sortilin related receptor 1)
- CDC25A (cell division cycle 25A)
- SNAP25 (synaptosome associated protein 25)
- EIF1AY (eukaryotic translation initiation factor 1A Y-linked)
- JMJD6 (jumonji domain containing 6, arginine demethylase and lysine hydroxylase)
- PAN2 (poly(A) specific ribonuclease subunit PAN2)
- ADO (2-aminoethanethiol dioxygenase)
- ITGB1BP1 (integrin subunit beta 1 binding protein 1)
- COL1A1 (collagen type I alpha 1 chain)
- DDX3Y (DEAD-box helicase 3 Y-linked)
- DACH1 (dachshund family transcription factor 1)
